sirolimus homo sapiens gpl2895 gse16944 chdir (part 2 of 2)
Homo sapiens, Enrichr library Drug Perturbations from GEO 2014

Study: GSE16944
Set type: genes differentially expressed after treatment with a drug or compound
Resource: http://www.ncbi.nlm.nih.gov/geo/

Up-regulated or higher, continued:
LSM4, LTB4R2, LTBP2, LTBP3, LTK, LUC7L, LXN, LY6E, LY6G6D, LYPD4, LYPLAL1, LYRM1, LYSMD1, LYSMD2, LZTFL1, LZTS2, MAB21L4, MACF1, MACROD2, MAD2L2, MAEA, MAF1, MAFG, MAGEA9, MAGED2,
MAGI1, MAGI2-AS3, MAGOHB, MAGT1, MAL2, MALT1, MAML1, MAN2B1, MAN2C1, MAP1B, MAP1LC3A, MAP1LC3B, MAP2K1, MAP3K10, MAP3K2, MAP3K7CL, MAP3K9, MAP4K4, MAPK10, MAPK11, MAPK1IP1L, MAPK6, MAPK8IP3, MAPKAP1, MARCHF10,
MARCHF7, MARCKSL1, MARF1, MASP2, MAST3, MAT2A, MATN1-AS1, MAZ, MBD1, MBD2, MBTD1, MCCC2, MCFD2, MCM2, MCRIP1, MCTS2, MDN1, MDS2, MEAF6, MECOM, MED11, MED16, MED19, MED20, MED28,
MED29, MED31, MED7, MEGF8, MEPCE, MESD, METAP1D, METRN, METTL18, METTL25B, METTL26, METTL2A, MFAP2, MFAP3L, MFGE8, MFN2, MGARP, MGMT, MICALL1, MICOS13, MID2, MIER3, MIF4GD, MILL2, MINPP1,
MIOX, MIR100HG, MKI67, MKRN1, MKRN2, MKS1, MLC1, MLH1, MLLT6, MLST8, MMAA, MME, MMP11, MMP12, MMP14, MMP19, MMP2, MMP3, MMS22L, MNAT1, MNT, MOB1B, MON2, MORC3, MORC4,
MOXD2P, MPC2, MPG, MPHOSPH10, MPND, MPRIP, MPV17L2, MR1, MRC2, MRFAP1, MRGPRG, MRGPRX3, MROH2A, MRPL12, MRPL15, MRPL16, MRPL20, MRPL21, MRPL4, MRPL40, MRPL46, MRPL49, MRPL9, MRPS10, MRPS16,
MRPS18B, MRPS27, MRPS33, MRPS35, MRTO4, MS4A1, MSH5, MSH6, MSL2, MSL3B, MSX3, MT1X, MT2A, MTAP, MTAP1S, MTCL2, MTERF4, MTF1, MTMR12, MTMR14, MTMR9, MTO1, MTPAP, MTPN, MTSS1,
MTX1, MUC19, MUTYH, MVP, MX1, MXI1, MXRA5, MYADM, MYB, MYBL1, MYBPC2, MYCBP, MYDGF, MYH10, MYH3, MYH7, MYL12B, MYLK3, MYO15B, MYO19, MYO1C, MYO5A, MYOF, MYOM2, MYRIP,
MZB1, N4BP2L1, NAA10, NAA38, NAAA, NACA, NADK2, NAE1, NALF2, NAP1L1, NARS1, NAT10, NAT2, NAT8B, NAT9, NBL1, NBPF8, NBR1, NCAPH2, NCKAP5L, NCOA4, NCOR1, NCS1, NDE1, NDRG3,
NDUFA11, NDUFA12, NDUFA2, NDUFA3, NDUFA6, NDUFAF3, NDUFB10, NDUFB11, NDUFB2, NDUFB4, NDUFS4, NDUFS5, NDUFS6, NDUFV2, NEAT1, NECAB1, NECAB3, NECTIN2, NECTIN3, NEDD4L, NEDD8, NEIL1, NEK6, NEK8, NELFB,
NELFCD, NELFE, NENF, NEO1, NEURL2, NF1, NFAT5, NFIA, NFIX, NFKB1, NFKBIL1, NFKBIZ, NFX1, NFYA, NGFR, NHSL1, NIBAN2, NIFK, NINJ1, NIPAL3, NKRF, NKTR, NLGN2, NLN, NLRP10,
NLRP4F, NMD3, NME2, NME3, NME4, NME6, NMRAL1, NMT2, NNMT, NOA1, NOB1, NOC2L, NOD1, NOL8, NOS2, NOVA1, NOX4, NPHS2, NPLOC4, NPTX1, NPY5R, NR1D2, NR1I4, NR2C2, NR4A2,
NR5A2, NRBF2, NREP, NRIP3, NRP1, NRXN2, NSA2, NSD2, NSF, NSMCE1, NSMCE4A, NT5C2, NT5C3A, NT5C3B, NT5DC1, NT5E, NTHL1, NTN1, NTRK1, NUBP1, NUBP2, NUCKS1, NUCLEOLIN, NUDCD2, NUDT16L1,
NUDT21, NUDT22, NUDT8, NUFIP2, NUP153, NUP205, NUP54, NUP58, NUTM1, NXN, NXPE4, NXPE5, OAF, OAS3, OAZ2, OAZ3, ODAD1, ODC1, ODF2, OGFOD2, OGFR, OGT, OLFML1, OLFR1198, OLFR1218,
OLFR1253, OLFR1271, OLFR1417, OLFR1453, OLFR1509, OLFR152, OLFR186, OLFR223, OLFR355, OLFR380, OLFR473, OLFR497, OLFR520, OLFR574, OLFR613, OLFR617, OLFR649, OLFR705, OLFR715, OLFR877, OLR1701, OOSP2, OPN4, OR12D3, OR1C1,
OR1D2, OR5I1, OR5V1, ORAI2, ORC3, ORMDL1, ORMDL2, OS02G0180100, OS02G0259100, OSBPL1A, OSBPL3, OSBPL5, OSER1, OSGEP, OTOA, OTOF, OTUD6B, OTX2, OVGP1, OVOL2, OXA1L, OXCT1, OXNAD1, P2RX2, P2RX4,
P2RX6, P2RY4, P3H3, PABPC1, PABPC1L, PABPC4, PABPN1, PAF1, PAGE5, PAGR1, PAICS, PAN2, PANX3, PAPLN, PARD3, PARP1, PARP11, PARP3, PARP4, PARVA, PAX8, PAXBP1, PBLD1, PBP2, PBX1,
PBX2, PBXIP1, PCBD1, PCBD2, PCBP2, PCCB, PCDH18, PCDHB4, PCDHB5, PCED1A, PCNA, PCNX1, PCSK1, PCYOX1L, PDC, PDCD10, PDCD4, PDCD7, PDE12, PDE3A, PDE3B, PDE4B, PDE4C, PDE4D, PDE5A,
PDE6B, PDE7B, PDGFC, PDHB, PDIA3, PDK2, PDLIM1, PDLIM4, PDLIM5, PDPR, PDXK, PDZD4, PEDS1, PELI2, PELO, PENK, PET100, PEX1, PEX10, PEX11A, PEX19, PEX2, PEX5, PEX6, PFDN4,
PGAP6, PGCKA1, PGGHG, PGLS, PGM1, PGS1, PHACTR1, PHB2, PHC3, PHF12, PHF2, PHF20L1, PHF21B, PHF3, PHF6, PHF8, PHIP, PHLDA1, PHOX2B, PHPT1, PI4K2B, PIAS3, PIDD1, PIEZO2, PIGK,
PIGN, PIGP, PIGS, PIGX, PIK3CB, PIK3R1, PIM3, PIMREG, PINK1, PIP4P2, PISD, PITPNC1, PITX2, PKIG, PKN1, PLA2G15, PLA2G2C, PLAAT4, PLAG1, PLAGL1, PLAUR, PLB1, PLCD3, PLCG1, PLCXD2,
PLEC, PLEKHA1, PLEKHA5, PLEKHG1, PLEKHG2, PLEKHG5, PLEKHH1, PLEKHO2, PLLP, PLPP3, PLPP4, PLPP5, PLPP6, PLS3, PLSCR1, PLSCR4, PLTP, PLXDC1, PLXDC2, PLXNA1, PLXNA2, PLXNB1, PLXNC1, PMF1, PMPCB,
PNISR, PNP, PNPLA2, PNPLA7, PNPO, PNRC1, PODXL, POGLUT1, POLA1, POLB, POLD3, POLD4, POLE4, POLK, POLL, POLR1E, POLR1F, POLR2D, POLR2G, POLR2I, POLR2K, POLR2L, POLR2M, POLR3E, POLR3GL,
POLR3K, POLRMT, POM121L12, POMZP3, POP4, POSTN, POU2AF1, POU2F3, POU3F1, PPA1, PPARA, PPARD, PPAT, PPBP, PPCS, PPDPF, PPEF2, PPIB, PPIL4, PPIP5K2, PPL, PPM1F, PPM1G, PPM1M, PPOX,
PPP1CA, PPP1R12B, PPP1R12C, PPP1R15A, PPP1R26, PPP1R35, PPP1R3B, PPP2CB, PPP2R1A, PPP2R1B, PPP3CA-DT, PPP4R2, PRAF2, PRAMEF8, PRDM5, PRDX5, PRDX6, PRELID1, PREP, PREX1, PRG2, PRKAA2, PRKACG, PRKAG1, PRKAG2,
PRKG1, PRKRA, PRL2B1, PRL3C1, PRMT1, PRMT3, PRNP, PRODH2, PRR13, PRR3, PRRC1, PRRC2B, PRRG1, PRRX1, PRSS12, PRSS22, PRSS36, PRTN3, PSAT1, PSD, PSEN1, PSG29, PSMA5, PSMA6, PSMB1,
PSMB10, PSMB2, PSMB3, PSMB4, PSMB5, PSMB7, PSMD10, PSMD13, PSME1, PSMG2, PSPC1, PTBP2, PTDSS1, PTER, PTGDS, PTGES2, PTGFR, PTGIS, PTGR3, PTGS2, PTHLH, PTMA, PTP4A1, PTPN12, PTPN14,
PTPN15, PTPN6, PTPRB, PTPRCAP, PTPRE, PTPRF, PTPRK, PTPRS, PTTG1IP, PTX3, PUM1, PURA, PUS1, PUS3, PUS7, PUS7L, PVALB, PXMP2, QDPR, QSOX1, QSOX2, RAB11B, RAB18, RAB24, RAB27B,
RAB2A, RAB30, RAB31, RAB34, RAB40B, RAB5B, RABAC1, RABL2A, RAC1, RAC3, RACK1, RAD17, RAD51, RAD51D, RALGAPB, RAMP3, RANBP3, RANBP9, RAP1A, RAP1B, RAP1GDS1, RAPGEF2, RAPGEF4, RARRES1, RASA2,
RASAL2, RASSF1, RASSF10, RASSF6, RAVER2, RBBP4, RBCK1, RBM12B1, RBM15B, RBM17, RBM22, RBM25, RBM3, RBM39, RBM4, RBM44, RBM48, RBM5, RBMS1, RBMX2, RBPJ, RC3H2, RCC1, RCCD1, RCL1,
RCN1, RCN3, RDH13, RDX, RECQL, REEP1, REEP4, RELA, REM1, REPS2, RER1, RESF1, REST, RETSAT, RFPL4A, RFTN1, RFXANK, RGD1303142, RGD1304728, RGD1305235, RGD1305938, RGD1306001, RGD1306208, RGD1307155, RGD1307916,
RGD1310429, RGD1311300, RGD1359529, RGD1559442, RGD1561602_PREDICTED, RGD1563888, RGD1564614, RGD620382, RGMA, RGS20, RGS7BP, RGS9, RGS9BP, RHBDL3, RHEB, RHOBTB3, RHOG, RICTOR, RIF1, RIMKLB, RIN3, RINT1, RIOK1, RIOK2, RIOK3,
RIPK2, RIPK3, RIPPLY3, RIT1, RITA1, RMDN1, RMND1, RMND5B, RNASEK, RND2, RNF13, RNF130, RNF133, RNF146, RNF17, RNF20, RNF213, RNF214, RNF220, RNF41, RNF44, RNGTT, RNH1, RNLS, RNPEP,
RNPS1, ROBO1, ROBO2, ROR1, RORA, RORB, RP4-691N24.1, RPA3, RPIA, RPL11, RPL13A, RPL15, RPL17, RPL17-C18orf32, RPL19, RPL22, RPL23AP42, RPL24, RPL26, RPL26L1, RPL27A, RPL29, RPL3, RPL36AP33, RPL37,
RPL37A, RPL38, RPL39, RPL41, RPL6, RPL7, RPL8, RPN1, RPN2, RPP30, RPRD1B, RPS12, RPS14, RPS15A, RPS16, RPS17P17, RPS19, RPS21, RPS23, RPS24, RPS27L, RPS6KA1, RPS6KA2, RPS9, RPUSD1,
RPUSD2, RRAGC, RRBP1, RSBN1L, RSL1D1, RSL24D1, RT1-N3, RTCA, RTL8B, RTN2, RTN3, RTN4, RTTN, RUFY1, RUNX1T1, RUVA, RV0303, RV2111C, RV2189C, RV2297, RV2323C, RV2613C, RXRG, RXYLT1, RYR1,
S100A1, S1PR2, SAC3D1, SAMD1, SAMD10, SAMHD1, SAP30BP, SAR1A, SARM1, SARS1, SARS2, SART3, SASS6, SAXO6, SBDS, SBK1, SBNO1, SC5D, SCAI, SCAMP3, SCARB2, SCCPDH, SCFD1, SCGN, SCMH1,
SCN4A, SCN8A, SCP2, SDC3, SDF2, SDHA, SDHC, SDHD, SDSL, SEC14L1, SEC22A, SEC24C, SEC61G, SEC62, SECISBP2, SELENOF, SEMA3D, SEMA4C, SENP3, SENP6, SEPSECS, SEPTIN2, SEPTIN5, SERBP1, SERF1B,
SERF2, SERINC1, SERINC3, SERP1, SERPINB1, SERPINB1A, SERPINB2, SERPINB6C, SERPINE1, SERPINE3, SERTAD2, SERTAD3, SERTAD4, SETD1B, SETD9, SF3A3, SF3B4, SF3B5, SF3B6, SFMBT1, SFRP2, SFTPC, SFTPD, SGCE, SGF29,
SGK3, SGSH, SH2D1A, SH2D3C, SH3BGRL, SH3BGRL2, SH3BP4, SH3D19, SHANK3, SIAE, SIDT2, SIX1, SIX5, SKIC8, SKIL, SKP1, SKP2, SLAIN2, SLC12A6, SLC16A1, SLC16A3, SLC16A5, SLC17A1, SLC1A1, SLC22A1,
SLC22A12, SLC22A3, SLC22A6, SLC25A17, SLC25A21, SLC25A23, SLC25A26, SLC25A39, SLC26A2, SLC26A3, SLC27A2, SLC27A3, SLC29A3, SLC29A4, SLC30A10, SLC30A2, SLC31A2, SLC35A2, SLC35E2B, SLC35H1, SLC38A2, SLC38A3, SLC39A13, SLC3A1, SLC41A3,
SLC44A2, SLC46A1, SLC47A1, SLC5A1, SLC5A12, SLC5A4B, SLC5A7, SLC67A1, SLC6A1, SLC6A13, SLC6A6, SLC6A9, SLC71A3P, SLC75A1, SLFN11, SLIRP-OT1, SLIT1, SLIT2, SLIT3, SLITRK2, SLITRK5, SLK, SLMAP, SLTM, SLX1B,
SMAD1, SMAD3, SMAD4, SMAGP, SMAP1, SMARCB1, SMARCD3, SMARCE1, SMC3, SMC4, SMCHD1, SMG1P1, SMIM13, SMIM19, SMIM20, SMIM7, SMN2, SMOC1, SMOX, SMPDL3A, SMR3B, SMS, SMU1, SMYD5, SNAI1,
SNAP23, SNAP47, SND1, SNHG1, SNHG16, SNHG3, SNHG6, SNRNP27, SNRNP40, SNRNP70, SNRPA, SNRPB, SNRPB2, SNRPD1, SNRPD2, SNRPD3, SNTB2, SNU13, SNUPN, SNURF, SNX12, SNX15, SNX7, SNX9, SOAT1,
SOCS6, SOD1, SON, SOWAHA, SOX1, SP2, SP6, SPAG11B, SPAG9, SPANXN4, SPARC, SPART, SPAST, SPATA1, SPATA16, SPATA9, SPATS2, SPATS2L, SPCS1, SPCS2, SPECC1L, SPEG, SPG21, SPIN1, SPINK10,
SPOCK3, SPOPL, SPPL2B, SPRR2D, SPRR2E, SPRYD3, SPSB1, SPSB3, SPTAN1, SPTBN1, SPTBN4, SRC, SRD5A1, SRD5A3, SREK1IP1, SRGAP2B, SRGAP2C, SRGN, SRI, SRP68, SRP72, SRPK1, SRPRA, SRRM1, SRRM2,
SRSF12, SRSF5, SRSF8, SSB, SSBP4, SSNA1, SSR4, SSTR1, SSTR3, SSTY2, SSU72, SSX2IP, ST13, ST3GAL1, ST3GAL3, STAG2, STAMBPL1, STARD6, STARD7, STARD8, STAT6, STEAP4, STIM1, STK25, STMN1,
STMN2, STOML3, STRADA, STRBP, STRN4, STX10, STX12, STX16, STX8, STXBP3, STXBP5L, SUFU, SUGCT, SULF1, SULT1B1, SULT1C3, SUMF1, SUMF2, SUMO1, SUN2, SUPT4H1, SURF1, SURF6, SVEP1, SWINGN,
SYBU, SYNCRIP, SYNE2, SYNGR2, SYNPO2, SYT12, SYT15, SYT17, SYT8, TAB3, TACR1, TAF10, TAF12, TAF15, TAF1D, TAF3, TAFA1, TAFAZZIN, TAGLN, TANK, TARBP2, TARDBP, TAS1R2, TBC1D10A, TBC1D10C,
TBC1D14, TBC1D16, TBC1D22B, TBC1D5, TBCA, TBL1X, TBR1, TBX20, TBX22, TBX3, TC2N, TCEA1, TCEA2, TCEAL8, TCF25, TCF4, TCL1B2, TCN2, TCOF1, TCP1, TCTA, TDG, TEAD1, TEAD2, TECPR1,
TENM4, TENT2, TERT, TEX261, TFF2, TFIP11, TFPI2, TFRC, TGFB1I1, TGFB2, TGFBI, TGFBR2, TGM2, TGM4, TGM6, TGS1, THADA, THAP1, THBS1, THEM5, THEM6, THOC5, THOC6, THOC7, THTPA,
TIA1, TIFA, TIGAR, TIGD5, TIMM17B, TIMM21, TIMM23, TIMM8B, TIMM9, TINF2, TIPARP, TJP1, TLCD3B, TLCD5, TLE5, TLL1, TLR2, TLR3, TM2D3, TM4SF1, TMA7, TMC8, TMCO4, TMED2, TMEM106B,
TMEM114, TMEM123, TMEM126B, TMEM127, TMEM132A, TMEM132C, TMEM134, TMEM147, TMEM150B, TMEM154, TMEM158, TMEM164, TMEM17, TMEM175, TMEM18, TMEM181, TMEM187, TMEM190, TMEM200A, TMEM201, TMEM209, TMEM218, TMEM219, TMEM238, TMEM242,
TMEM245, TMEM248, TMEM258, TMEM38B, TMEM41B, TMEM43, TMEM45B, TMEM50A, TMEM59, TMEM65, TMEM69, TMEM80, TMEM86B, TMEM87A, TMEM89, TMEM8B, TMUB2, TMX2, TMX3, TNFAIP3, TNFRSF17, TNFSF11, TNIP2, TNN, TNPO1,
TNPO2, TNS2, TNS3, TOE1, TOGARAM1, TOM1, TOM1L2, TOMM20, TOMM7, TOP1P1, TOP1P2, TOPORS, TOR4A, TOX, TOX2, TOX4, TP53, TP53INP1, TP53TG3B, TPCN2, TPD52L2, TPD52L3, TPGS2, TPM1, TPM2,
TPP1, TPR, TPSB2, TPST1, TPST2, TPT1, TPTE2, TRABD2B, TRAF3IP2, TRAK1, TRAM1, TRAP1, TRAPPC10, TRAPPC12, TRAPPC2, TRAPPC2L, TRAPPC4, TREM1, TRHR2, TRIB2, TRIM13, TRIM29, TRIM30A, TRIM32, TRIM35,
TRIM4, TRIM41, TRIM7, TRIM9, TRIML1, TRIOBP, TRIP4, TRIP6, TRIQK, TRP53INP1, TRP63, TRPC6, TRPM3, TRPM6, TRPS1, TRPT1, TRPV4, TRUB2, TSEN2, TSFM, TSIX, TSPAN17, TSPAN3, TSPAN4, TSPAN6,
TSPAN9, TSPO, TSPY1, TSPYL1, TSPYL4, TSSK1B, TSSK2, TTC1, TTC12, TTC17, TTC19, TTC23, TTC28, TTC3, TTC9C, TTI2, TTL, TTLL6, TTLL9, TTN, TTPAL, TTTY9A, TTYH1, TUBB3, TUBGCP6,
TVP23C, TWIST2, TWSG1, TXN, TXN2, TXNDC15, TXNDC9, TXNIP, TXNL4A, TXNL4B, TYW1B, TYW2, UACA, UBA2, UBA6-DT, UBE2A, UBE2D3, UBE2E3, UBE2I, UBE2K, UBE2N, UBE2Q1, UBE2R2, UBE2W, UBFD1,
UBIAD1, UBL3, UBL5, UBL7, UBTF, UBXN1, UBXN11, UBXN2A, UBXN4, UBXN7, UBXN8, UCHL1, UCHL4, UCK1, UCP2, UGCG, UGGT2, UGT1A1, ULBP1, ULK1, ULK3, UNC119B, UNC5CL, UNC93B1, UNG,
UPP1, UQCC1, UQCR11, UQCRC2, UQCRH, URI1, USF1, USP11, USP15, USP28, USP36, USP47, USP48, USP9Y, UTP11, UTP14A, UTP15, UTP23, UTP25, UTP4, UXS1, UXT, V1RA8, VAMP1, VAMP2,
VAMP3, VAMP5, VAV2, VCAM1, VCAN, VEZF1, VEZT, VGLL1, VGLL4, VIPR1, VIRMA, VKORC1, VKORC1L1, VMAC, VMN1R33, VMN1R63, VMN1R8, VMN2R122, VOM2R21, VPREB1, VPS11, VPS13A, VPS25, VPS26B, VPS35L,
VPS41, VPS51, VPS73, VRK3, VSTM2L, VTCN1, VTI1B, WAC, WARS2, WASF2, WASL, WBP1, WDFY3, WDR13, WDR19, WDR37, WDR45, WDR46, WDR5B, WDR73, WDR81, WEE1, WIPI1, WNT1, WNT3,
WNT5A, WNT5B, WWC3, WWTR1, XAB2, XBP1, XK, XKR5, XLR4C, XPC, XPO4, XPR1, XRCC6, XYLT2, YIF1B, YIPF1, YIPF3, YIPF4, YIPF5, YIPF6, YLPM1, YPEL3, YPEL5, YRDC, YTHDF3,
YWHAB, YWHAQ, ZBED3, ZBED3-AS1, ZBED8, ZBTB24, ZBTB32, ZBTB47, ZBTB7B, ZC3H15, ZC3H6, ZC3HAV1L, ZCCHC24, ZCWPW1, ZDHHC12, ZDHHC16, ZDHHC18, ZDHHC5, ZDHHC6, ZDHHC9, ZFAND3, ZFAND5, ZFHX2, ZFP2, ZFP295,
ZFP322A, ZFP329, ZFP352, ZFP354C, ZFP36, ZFP472, ZFP57, ZFP606, ZFP609, ZFP644, ZFP653, ZFP786, ZFP821, ZFP828, ZFP830, ZFP961, ZFP964, ZFPL1, ZFPM2, ZFTRAF1, ZFX, ZFYVE9, ZIC2, ZIC5, ZIK1,
ZKSCAN1, ZKSCAN2, ZMAT2, ZMIZ1, ZMYM4, ZMYM6, ZMYND19, ZNF146, ZNF189, ZNF204P, ZNF207, ZNF219, ZNF24, ZNF25, ZNF277, ZNF281, ZNF3, ZNF32, ZNF329, ZNF331, ZNF334, ZNF446, ZNF451, ZNF462, ZNF469,
ZNF496, ZNF507, ZNF510, ZNF512, ZNF528, ZNF530, ZNF561, ZNF578, ZNF581, ZNF583, ZNF606, ZNF679, ZNF688, ZNF696, ZNF697, ZNF706, ZNF747, ZNF831, ZNFX1, ZNRF2, ZPBP, ZRSR2P1, ZSCAN2, ZSCAN5B, ZSWIM5,
ZXDB, ZXDC, ZZZ3
